# Fabp5 KO mouse GSE54073 sample 2578

Organism: Mus musculus
Source: Enrichr library Gene Perturbations from GEO
Set type: genes differentially expressed after knockdown, knockout, mutation or overexpression of the named gene
Resource: http://www.ncbi.nlm.nih.gov/geo/

Up-regulated or higher (224):
2200002D01Rik, 2310075K07Rik, 2810416G20Rik, 4930579G24Rik, 5430437J10Rik, 5830408B19Rik, A530017D24Rik, Acot1, Adgre4, Adgrg3, Adrb2, AI467606, AI956758, Ak8, Aldh1a2, Aldoc, Alkbh2, Apol7c, Arrb1, Asb2, Asb4, B230354K17Rik, B3gnt8, Batf3, Bbs12,
BC035044, Bdh1, Birc5, Bmyc, Bora, Bub1, C79468, Cacnb3, Calcb, Ccl17, Ccl22, Ccne2, Ccr7, Cd81, Cdc6, Cdca5, Cdca8, Cks1b, Cldn12, Clec10a, Clec2i, Cnr2, Col24a1, Cracdl, Ctps1,
Cyp2r1, Cyp4f16, Cyp51, Dancr, Depdc1a, Dkc1, Dnaaf4, Dnajc12, Dnajc9, Dpp4, E230008J23Rik, E2f2, Ect2, Efcab7, Ehhadh, Ezh2, Fam117a, Fam217b, Fam43a, Fn1, Ftx, Galnt12, Gamt, Gask1b, Gatm,
Gemin4, Gm10336, Gm46901, Gm9484, Gpr155, Gpr183, Gpr34, Grwd1, Gstk1, H2-DMb2, Haus1, Hddc2, Hibch, Hnmt, Iars1, Idi1, Ifitm1, Ift70a1, Imp3, Il12b, Il4i1b, Kazald1, Kctd12b, Khdc1a, Kiz,
Klrb1a, Klrd1, Krtap5-2, Kti12, Lad1, Ldlrad3, Lgalsl, Lipt2, LOC100040601, LOC100504837, LOC100505173, Lrmda, Lsm2, Lsp1, Ltc4s, Mcm4, Mcm7, Mcrip2, Mcts2, Melk, Mettl18, Mex3b, Mir17hg, Mmachc, Mmd,
Msh6, Mthfd1, Mtmr4, Naa10, Ncdn, Ndufaf4, Nfe2, Nipa1, Nnt, Nrep, Nudt17, Nxpe4, Otulinl, P2rx5, P2ry10, Pdcd1lg2, Pdcd4, Pgm2l1, Pkib, Plpp5, Pms1, Poglut2, Pold2, Polr1e, Polr3g,
Prim1, Prkdc, Prom1, Ptpn22, Pus7l, Rad1, Reck, Rfc4, Rgs18, Rnf180, Rogdi, Rpl5, Rps4l, Rrm2, Rrp12, Scd1, Scd2, Scin, Sdhaf1, Sephs2, Serinc5, Sesn1, Sft2d3, Shcbp1, Shcbp1l,
SIGLEC5, Sirt4, Slc22a23, Slc6a13, Snord47, Spaca9, Spib, Sqle, Srm, Stap2, Stard4, Stat4, Stmn1, Strip2, Suox, Susd1, Tchh, Tesk2, Tfap4, Thap12, Timm9, Tipin, Tk1, Tmem176a, Tmem176b,
Tmem64, Tmem88, Tmppe, Tox3, Traf3ip3, Tspan32, Ube2c, Ube2t, Vdr, Wdr89, Xlr3b, Rad51, Ydjc, Zfand4, Zfp119b, Zfp146, Zfp58, Zfp61, Zfp760, Zfp930, Zfp979, Zmat3, Zmym1, Zwilch

Down-regulated or lower (376):
Ifnar1 S100a8 LOC640746 Blnk Ms4a3 Gadd45g Oas2 Cd40 BC147527 Plcxd2 LOC624295 Fnbp4 4930518I15Rik Csprs Serpine1 Tent5c Cxcl1 U90926 Ifi27l2a Col4a2 Isg15 Ifi203 Xrn1 Mitd1 C2
Rbm43 9030425P06Rik Fndc3a Ly6c1 Ankrd34a Klrg1 9330175E14Rik Gm7582 Oas3 Mertk Fcgr1 Samd9l Cd5l F630007L15Rik Gm11772 Olfm4 Gm3579 Lgals8 Oas1a Ifit2 Samhd1 Fstl1 Zcchc2 Ifi213 Cgas
Rapgef2 Spdyaos GM3601 Gm9222 Lcn2 Themis2 4933429O19Rik Nectin4 Lgals3bp H2-T22 GM19746 Bex1 H4c3 Ms4a6b Gvin1 Wdfy1 Ca13 Daxx Ms4a4c Xdh Pml Gm20559 Gpsm2 Ccl4 Mrgpra2a
Dusp4 Fcgr4 Hspa1a Serpine2 Fbxo32 Carhsp1 Ccnd1 Xkr8 Smox Zbp1 Angptl3 H4c2 Sparc Uba7 Casp4 Atp10a Ccrl2 2700079J08Rik Gbp8 Usb1 Cxcl10 Slco3a1 Dcp2 Adar Herc6
Vmn1r58 Rbp4 Slc29a3 Ly6a Sass6 Epsti1 Dio2 Ddx60 Nlrc5 Cmpk2 Il15ra AIM1 Slamf7 BC100530 Nfkbiz C3ar1 Irf1 Cd86 Gbp2 Il18bp Fabp3 Ifna4 Lgals9 Glrb Rtp4
Tnfsf10 Mlkl Tor3a Ascc3 Mier3 2810047C21Rik1 Gm10482 Socs1 Glrx Tex12 Isg20 Slfn8 Aftph Psmb10 Rnf135 Gm9706 Postn Tor1aip2 Mxd1 Frmd4a Gm4354 1700091H14Rik Mefv Akap12 Scarf1
Ms4a4b Rilpl1 Gbp6 Mafk Ms4a6c Plod2 Arhgef37 AW011738 Tiparp 2610030P05Rik Ifnb1 Zfp600 Ccl7 Ccnj Saa3 Irgm2 Trafd1 Ifi47 C78513 AI607873 Camp Dck Prl2c2 Hspa1l Oas1c
Irgm1 Fam241a Ccl12 Ch25h Tpst1 Eif2ak2 Col5a2 Ptges Etnk1 Tent5a Tgtp1 Edn1 Fbxw17 Resf1 Chpt1 Zc3hav1 Slfn3 Nmi Apol9b Plpp3 9230110F11Rik Pttg1 Mucl1 Ehd4 4933438K21Rik
Cd274 Gem Slfn10 Stat2 Map3k8 Tor1aip1 Trim30b Il1rapl1 Gch1 Myd88 Il6 9430034N14Rik Zup1 Gm15085 Fabp4 Cxcl11 Bambi-ps1 Aldh1b1 Gm2897 Mx1 1700049E17Rik2 Psmb9 Trim12c Batf2 Il36a
Csf3 Calhm6 Ifih1 Slamf8 Fgl2 Nmu Ifit1bl2 Mthfr Ifi35 Slc28a2 Ms4a6d Il18 Ctla2a Oas1b Tlr3 H2-T24 Stat1 Rnf213 Ankle2 Ly6i Ifit1 LOC100041885 AI447881 Parp10 Met
2010109K09Rik Mndal Ddx4 Mx2 Pnp Gdf15 Nod1 Tagap1 Enpp4 GM7844 Tapbp Setdb2 Rsad2 Serpinh1 Kdr Prl2c3 Trim30a Trim17 Cgref1 Oasl2 Nt5c3 Timeless Parp12 Tmem171 Cd180
Ifi204 Cdh11 Sp100 Igtp Hspb1 Ccn2 Hbegf Slfn5 Dcbld2 S100a9 4632432E15Rik Acod1 Asb13 Il15 Rhou Parp14 Rasgef1b Adap2 Hspa1b Gm3373 Gprc5b Fabp7 Dcpp2 Slfn4 Ahnak2
Pnp2 H2-Q8 Rigi P2ry14 Usp18 Ifi209 Oasl1 E330022O07 Tasl Irs2 Bgn B230214O09Rik Fabp5 Iigp1 Lhx2 Itpr1 Plac8 Arid5a Tmem184b B830008J18RIK Cd69 Ngp Col1a2 Ifi44 Phf11d
Ifit1bl1 Dtx3l Iqschfp Gm8369 Stard3 Vmn1r148 G530011O06Rik Gpr15 Chrna5 Tnfsf8 Parp9 Mela Ifi211 Casp1 Pou3f1 Parp11 Rnf34 Mir155 Slc25a22 Bmper Gbp3 Trim30d Helz2 Naa25 Lap3
Ube2l6 Arel1 C79246 Serpina3g Coxfa4l3 Xaf1 Stfa2l1 Fam53c H2ac25 Gbp10 H2-Q7 Dcn Dusp14 Znfx1 2900054C01Rik Trim21 Peli1 Ltf 9530034A14Rik Ly6e Fgfbp3 Bst2 Irf7 Ifit3 LOC100505088
Gbp7

Study: GSE54073
